Organism: Mus musculus
Source: Enrichr library Gene Perturbations from GEO
Set type: genes differentially expressed after knockdown, knockout, mutation or overexpression of the named gene
Resource: http://www.ncbi.nlm.nih.gov/geo/

Up-regulated or higher (323):
2210419D22Rik, Aacs, Acadm, Acly, Acta2, Actn1, Adipor1, Adss1, Ahnak, Aldh2, Alox5ap, Amfr, Anxa2, Anxa3, Anxa5, Ap1b1, Ap2a2, Ap2s1, Aplp2, Apoe, Arl11, Arpc3, Asah1, Atp1a1, Atp1b3,
Atp5if1, Atp5mc3, Atp5mf, Atp5mg, Atp5mj, Atp6ap1, Atp6v0e, Atp6v1b2, Atp6v1e1, Atraid, Bbln, Bgn, Bola2, Bscl2, Btg1, C1qb, C1qc, Cadm1, Calm3, Ccn2, Cct4, Cd63, Cd81, Cd9, Cetn3,
Clec4d, Clec4n, Cops9, Cotl1, Cox4i1, Coxfa4, Creg1, Ctnna1, Ctsb, Ctsh, Cyb5b, Cyp51, Cytip, Dab2, Dbi, Degs1, Dmac1, Dpp7, Dtnbp1, Eef1a1, Eef1g, Eif1, Eif3f, Eif4a1, Elob,
Emp1, Erp29, F13a1, Fads1, Fam234a, Fcgrt, Fcho2, Fcrl2, Fdps, Fkbp1a, Flcn, Flvcr1, Fnta, Fth1, Gab1, Gabarap, Gapdh, Gas6, Gclm, Gja1, Gltp, Gm12816, Gm2a, Gm6548, Gm6988,
Gng10, Got2, Gpc1, Gpi1, Gpnmb, Gpx1, Gpx4, Grn, Gsto1, Gusb, H1f2, H2ac10, H2ac13, H2ac7, Hacd3, Hebp1, Hexa, Hgsnat, Higd2a, HIST1H2AP, Hnrnpab, Hsd17b4, Hsd3b7, Idh1, Ier3,
Igf1, Imp3, Igfbp4, Il11ra1, Itm2b, Lamtor4, Laptm5, Ldha, Leprot, Lgals1, Lgals3, Lgmn, Lhfpl2, Lipa, Litaf, Lmna, Lpar6, Lyz1, Lyz2, Maf1, Man2a1, Man2b1, Mbnl1, Mcee, Mfge8,
Mfsd1, Mgst1, Morf4l2, Mrc1, Mrpl23, Mrpl28, Msmo1, mt-Cytb, mt-Nd1, mt-Nd4, Mt1, Psap, Myl6, Nceh1, Ndfip1, Ndufa1, Ndufa13, Ndufa6, Ndufs8, Ndufv1, Ndufv2, Ndufv3, Nedd8, Niban2, Nme2,
Npm1, Nras, Nrp1, Nt5dc2, Oaz1-ps, Osbpl9, Ostf1, Ostm1, Oxct1, P2ry6, P4hb, Pacs2, Park7, Pdia3, Pfdn5, Pitpna, Pkm, Pla2g15, Pld3, Plekhb2, Plgrkt, Pon2, Ppia, Prcp, Prdx1,
Prkacb, Prkar1a, Prnp, Prr13, Pmp22, Rab11fip5, Rab2a, Rab31, Rab8b, Rabac1, Rgs10, Rn18s, Rnf130, Rnpep, Rnu6, Rpl10a, Rpl12, Rpl18, Rpl23, Rpl26, Rpl27a, Rpl3, Rpl31, Rpl34, Rpl35,
Rpl36a, Rpl37, Rpl38, Rpl39, Rpl41, Rpl9, Rplp1, Rplp2, Rpn2, Rps10, Rps11, Rps12, Rps15, Rps16, Rps19, Rps2, Rps21, Rps25, Rps26, Rps27l, Rps29, Rps3, Rps4x, Rps5, Rps7,
Rps8, Rragc, Rtl8a, S100a1, S100a11, S100a8, Scamp1, Scamp2, Selenof, Selenon, Selenop, Sem1, Septin2, Serf2, Serinc1, Serpinb6a, Sesn1, Spp1, Sh3bgrl3, Sif1, Sirpa, Siva1, Slc25a5, Slc39a11, Slc40a1,
Slc46a3, Slc48a1, Slc6a6, Sort1, Spcs1, Sqle, Ssr4, Ssu72, St6gal1, Stab1, Tagln2, Taldo1, Tbc1d22a, Tceal9, Tecr, Tfrc, Timm8b, Timp1, Timp2, Tmem14c, Tmem200b, Tmem256, Tmsb4x, Tnfaip1, Tnfsfm13,
Tpd52, Tpm4, Tra2a, Tram1, Trem2, Trf, Tuba1b, Uap1l1, Uba52, Ugt1a10, Uqcr10, Uqcr11, Uqcrh, Urod, Vamp3, Vdac1, Vps26a, Xbp1, Ybx1, Ypel3, Ywhah, Zfp36l1, Zfyve21

Down-regulated or lower (277):
Acod1, Acp2, Actb, Adap2, AI607873, Aif1, AIM1, Aip, Akr1b10, Aoah, Apobec1, Arel1, Arl6ip1, Arln, Arrb2, Atp5f1c, Axl, Bag1, Batf2, Bcl6, Blvrb, Bst2, C3, Ca13, Camta2,
Capg, Casp1, Ccdc86, Ccl3, Ccl4, Ccl5, Ccl9, Ccnd1, Ccr5, Ccrl2, Cd180, Cd274, Cd40, Cd47, Cd52, Cd69, Cd72, Cdkn1a, Cebpb, Cgas, Chmp4b, Ckb, Clec4a1, Clec4e, Clptm1l,
Cmtr1, Cnih4, Coro1a, Cox10, Cox17, Ctsc, Cxcl10, Cxcl16, Cxcl9, Cyba, Cyria, Cyth4, Daxx, Ddit3, Dhx58, Dnttip1, Dok3, Dtx3l, Dync1i2, Ebi3, Ehd1, Eif2ak2, Eif3d, Eif4h, Emp3,
Enpp4, Fam222b, Fbrsl1, Fbxw17, Fcer1g, Fcgr1, Fcgr4, Fnbp1l, Fpr2, G3bp2, Gak, Gars1, Gbp2, Gbp3, Gfus, Glrx, Gm5150, Gnb2, Gpr84, Grina, Grk2, Gspt1, Gtpbp2, H2-D1, H2-M2,
H2-M3, H2-Q5, H2-Q7, H2-T10, H2-T23, Hat1, Hcls1, Hdgf, Hk3, Hspa8, Icam1, Ifi205, Ifi213, Ifi27l2a, Ifi35, Ifit1bl1, Ifit2, Ifit3, Ifitm1, Ifitm3, Igf2bp2, Igtp, Il1b, Irf1, Irf2,
Irf7, Irgm1, Irgm2, Iscu, Isg15, Itgal, Itpr1, Junb, Krtcap2, Lacc1, Lasp1, Lgals3bp, Lmo4, Lpxn, Lst1, Ly6a, Ly6e, Ly86, Ly9, Lypla2, Mapkapk2, Marcks, Mdm2, Mien1, Milr1,
Mlkl, Mmp14, Mndal, Mocs1, Ms4a6d, Msn, Mthfd2, Myd88, Ncf4, Ndufs6, Nfkbiz, Nmt1, Npy, Nr1h3, Nrros, Nt5c3, Nupr1, Oas1g, Oas2, Oasl2, Ogfr, P2rx4, P2ry14, Pabpn1, Parp14,
Pcgf5, Pfdn2, Pgap2, Pgs1, Phf11d, Pid1, Pik3ap1, Plagl2, Plcl2, Pld4, Plekho2, Plod3, Ppp1r18, Ppp2ca, Psma2, Psma4, Psma5, Psmb10, Psmb2, Psmb4, Psmb8, Psmd10, Psmd4, Psme1, Ptp4a2,
Ptpn6, Puf60, Rab8a, Rac2, Rassf1, Rassf4, Zfp36, Rpl27, Rsad2, Saa3, Samd9l, Sap30, Sbds, Sdc3, Selenow, Serp1, Sgk1, Sh3bp2, Siglec1, Sirpb1a, Slamf7, Slamf9, Slc11a1, Slc15a3, Slc25a10,
Slc25a45, Slc2a6, Slfn1, Smpdl3b, Snx2, Socs3, Spop, Sqstm1, Stap1, Stard3, Stx7, Sumo1, Svbp, Tap1, Tapbp, Tbc1d13, Tdrd7, Themis2, Timm17a, Tlr2, Tmbim4, Tmbim6, Tmem184b, Tmem38b, Tmsb10,
Tnf, Tnip1, Tor3a, Lcp1, Tpst1, Trafd1, Trex1, Trim30d, Trir, Tspan3, Tspo, Tubb5, Txnip, Uba7, Ube2l6, Ugcg, Unc93b1, Usp18, Utp11, Vamp8, Vav1, Vti1b, Was, Wbp2, Xylt2,
Zfas1, Znfx1

Gene set: Ifnar2 KO mouse GSE45632 sample 1139
Study: GSE45632
